Organism: Homo sapiens
Source: Harmonizome dataset CMAP Signatures of Differentially Expressed Genes for Small Molecules
Set type: small molecule perturbation
Association: gene-small molecule associations by differential expression of gene following small molecule perturbation
Measurement: gene expression by microarray

Increased expression (99):
- ACBD4 (acyl-CoA binding domain containing 4)
- ARNT (aryl hydrocarbon receptor nuclear translocator)
- ATN1 (atrophin 1)
- B3GNT4 (UDP-GlcNAc:betaGal beta-1,3-N-acetylglucosaminyltransferase 4)
- BANK1 (B cell scaffold protein with ankyrin repeats 1)
- BARX2 (BARX homeobox 2)
- BCL11A (BCL11 transcription factor A)
- C1orf54 (chromosome 1 open reading frame 54)
- CACNA1I (calcium voltage-gated channel subunit alpha1 I)
- CACNB1 (calcium voltage-gated channel auxiliary subunit beta 1)
- CADM4 (cell adhesion molecule 4)
- CASP4 (caspase 4)
- CCL22 (C-C motif chemokine ligand 22)
- CEACAM5 (CEA cell adhesion molecule 5)
- CHST5 (carbohydrate sulfotransferase 5)
- COL13A1 (collagen type XIII alpha 1 chain)
- CRB1 (crumbs cell polarity complex component 1)
- CTAG2 (cancer/testis antigen 2)
- CYB5A (cytochrome b5 type A)
- CYP1B1 (cytochrome P450 family 1 subfamily B member 1)
- CYP2C8 (cytochrome P450 family 2 subfamily C member 8)
- CYP4F2 (cytochrome P450 family 4 subfamily F member 2)
- DCTN1 (dynactin subunit 1)
- DMP1 (dentin matrix acidic phosphoprotein 1)
- DOCK10 (dedicator of cytokinesis 10)
- ECM2 (extracellular matrix protein 2)
- EFNB3 (ephrin B3)
- EPHA5 (EPH receptor A5)
- EXOC7 (exocyst complex component 7)
- EYA4 (EYA transcriptional coactivator and phosphatase 4)
- FASLG (Fas ligand)
- FCMR (Fc mu receptor)
- FGF22 (fibroblast growth factor 22)
- FPR2 (formyl peptide receptor 2)
- FRZB (frizzled related protein)
- FSTL3 (follistatin like 3)
- FUT9 (fucosyltransferase 9)
- GABRB2 (gamma-aminobutyric acid type A receptor subunit beta2)
- GABRD (gamma-aminobutyric acid type A receptor subunit delta)
- GGT1 (gamma-glutamyltransferase 1)
- GIMAP5 (GTPase, IMAP family member 5)
- GLIPR1 (GLI pathogenesis related 1)
- GRIP2 (glutamate receptor interacting protein 2)
- GRM7 (glutamate metabotropic receptor 7)
- GSK3A (glycogen synthase kinase 3 alpha)
- HAND1 (heart and neural crest derivatives expressed 1)
- HHLA1 (HHLA1 neighbor of OC90)
- ITGB8 (integrin subunit beta 8)
- KCNK2 (potassium two pore domain channel subfamily K member 2)
- KIF25 (kinesin family member 25)
- KIR2DL1 (killer cell immunoglobulin like receptor, two Ig domains and long cytoplasmic tail 1)
- KLHL25 (kelch like family member 25)
- KMO (kynurenine 3-monooxygenase)
- KSR1 (kinase suppressor of ras 1)
- LAMB4 (laminin subunit beta 4)
- LATS1 (large tumor suppressor kinase 1)
- MAOA (monoamine oxidase A)
- MTCP1 (mature T cell proliferation 1)
- MUC5AC (mucin 5AC, oligomeric mucus/gel-forming)
- MXRA5 (matrix remodeling associated 5)
- MYCN (MYCN proto-oncogene, bHLH transcription factor)
- MYOZ1 (myozenin 1)
- NAG18
- NOS1AP (nitric oxide synthase 1 adaptor protein)
- NRDE2 (NRDE-2, necessary for RNA interference, domain containing)
- NTRK3 (neurotrophic receptor tyrosine kinase 3)
- PCDH12 (protocadherin 12)
- PDAP1 (PDGFA associated protein 1)
- PEG10 (paternally expressed 10)
- PIAS2 (protein inhibitor of activated STAT 2)
- PLD1 (phospholipase D1)
- PRPH2 (peripherin 2)
- PSORS1C1 (psoriasis susceptibility 1 candidate 1)
- PTAFR (platelet activating factor receptor)
- RFPL1S (RFPL1 antisense RNA 1)
- RPS3A (ribosomal protein S3A)
- SCARF1 (scavenger receptor class F member 1)
- SCRT1 (scratch family transcriptional repressor 1)
- SIGLEC7 (sialic acid binding Ig like lectin 7)
- SIGLEC8 (sialic acid binding Ig like lectin 8)
- SLC22A7 (solute carrier family 22 member 7)
- SLC7A8 (solute carrier family 7 member 8)
- SPAG6 (sperm associated antigen 6)
- SPOCK2 (SPARC (osteonectin), cwcv and kazal like domains proteoglycan 2)
- SRSF5 (serine and arginine rich splicing factor 5)
- SVEP1 (sushi, von Willebrand factor type A, EGF and pentraxin domain containing 1)
- TAPBP (TAP binding protein)
- THRB (thyroid hormone receptor beta)
- TRIM15 (tripartite motif containing 15)
- TRPM8 (transient receptor potential cation channel subfamily M member 8)
- UBOX5 (U-box domain containing 5)
- VWA5A (von Willebrand factor A domain containing 5A)
- WDFY3 (WD repeat and FYVE domain containing 3)
- WIPF1 (WAS/WASL interacting protein family member 1)
- WSCD1 (WSC domain sialate O sulfotransferase 1)
- ZFP36L2 (ZFP36 like 2 zinc finger CCCH-type)
- ZFP64 (ZFP64 zinc finger protein)
- ZNF280A (zinc finger protein 280A)
- ZSCAN2 (zinc finger and SCAN domain containing 2)

Decreased expression (98):
- APOLD1 (apolipoprotein L domain containing 1)
- ZNF862 (zinc finger protein 862)
- LONRF3 (LON peptidase N-terminal domain and ring finger 3)
- GPRIN2 (G protein regulated inducer of neurite outgrowth 2)
- CEP97 (centrosomal protein 97)
- YY2 (YY2 transcription factor)
- CLIC2 (CLIC family member 2)
- RAB3IL1 (RAB3A interacting protein like 1)
- RPH3A (rabphilin 3A)
- SAG (S-antigen visual arrestin)
- RPS6KA4 (ribosomal protein S6 kinase A4)
- OVOL1 (ovo like transcriptional repressor 1)
- KLF7 (KLF transcription factor 7)
- SLC17A2 (solute carrier family 17 member 2)
- CD82 (CD82 molecule)
- STAB2 (stabilin 2)
- ZNF551 (zinc finger protein 551)
- EPN1 (epsin 1)
- ZNF204P (zinc finger protein 204, pseudogene)
- H1-4 (H1.4 linker histone, cluster member)
- SAMD9 (sterile alpha motif domain containing 9)
- RNF43 (ring finger protein 43)
- PARP12 (poly(ADP-ribose) polymerase family member 12)
- LRP5L (LDL receptor related protein 5 like (pseudogene))
- HYAL3 (hyaluronidase 3)
- KREMEN2 (kringle containing transmembrane protein 2)
- NCALD (neurocalcin delta)
- KLRA1P (killer cell lectin like receptor A1, pseudogene)
- CRLF1 (cytokine receptor like factor 1)
- CYP2B7P (cytochrome P450 family 2 subfamily B member 7, pseudogene)
- CSTA (cystatin A)
- KBTBD11 (kelch repeat and BTB domain containing 11)
- KCTD17 (potassium channel tetramerization domain containing 17)
- ERN2 (endoplasmic reticulum to nucleus signaling 2)
- CLIP4 (CAP-Gly domain containing linker protein family member 4)
- PTGER2 (prostaglandin E receptor 2)
- CRIP1 (cysteine rich protein 1)
- RNF2 (ring finger protein 2)
- OGFRL1 (opioid growth factor receptor like 1)
- CORT (cortistatin)
- EXTL3 (exostosin like glycosyltransferase 3)
- PLPPR1 (phospholipid phosphatase related 1)
- CFAP45 (cilia and flagella associated protein 45)
- S100A7 (S100 calcium binding protein A7)
- GEMIN8 (gem nuclear organelle associated protein 8)
- HS3ST3A1 (heparan sulfate-glucosamine 3-sulfotransferase 3A1)
- FRMD1 (FERM domain containing 1)
- DSPP (dentin sialophosphoprotein)
- SLC7A2 (solute carrier family 7 member 2)
- GMPR (guanosine monophosphate reductase)
- REM1 (RRAD and GEM like GTPase 1)
- SDS (serine dehydratase)
- RFNG (RFNG O-fucosylpeptide 3-beta-N-acetylglucosaminyltransferase)
- PPT2 (palmitoyl-protein thioesterase 2)
- VIM (vimentin)
- CLGN (calmegin)
- PODNL1 (podocan like 1)
- ARHGEF17 (Rho guanine nucleotide exchange factor 17)
- ZNF134 (zinc finger protein 134)
- FLJ22184
- MALL (mal, T cell differentiation protein like)
- ETV6 (ETS variant transcription factor 6)
- CA11 (carbonic anhydrase 11 (inactive))
- FILIP1L (filamin A interacting protein 1 like)
- MTNAP1 (mitochondrial nucleoid associated protein 1)
- RUNDC3B (RUN domain containing 3B)
- RIN2 (Ras and Rab interactor 2)
- ELOVL4 (ELOVL fatty acid elongase 4)
- ARR3 (arrestin 3)
- OXCT2 (3-oxoacid CoA-transferase 2)
- CABP2 (calcium binding protein 2)
- EDAR (ectodysplasin A receptor)
- SSTR5 (somatostatin receptor 5)
- H4C5 (H4 clustered histone 5)
- FAABTP (fatty acid amide binding transmembrane protein)
- SLC12A8 (solute carrier family 12 member 8)
- GFI1 (growth factor independent 1 transcriptional repressor)
- CCDC85C (coiled-coil domain containing 85C)
- VAV1 (vav guanine nucleotide exchange factor 1)
- KIAA0319L (KIAA0319 like)
- SAYSD1 (SAYSVFN motif domain containing 1)
- ABCB8 (ATP binding cassette subfamily B member 8)
- EPX (eosinophil peroxidase)
- PTTG3P (pituitary tumor-transforming 3, pseudogene)
- ZNF747 (zinc finger protein 747)
- N4BP3 (NEDD4 binding protein 3)
- ABCC2 (ATP binding cassette subfamily C member 2)
- BMP15 (bone morphogenetic protein 15)
- GALNT12 (polypeptide N-acetylgalactosaminyltransferase 12)
- FKBP1B (FKBP prolyl isomerase 1B)
- GNB1L (G protein subunit beta 1 like)
- VIPR1 (vasoactive intestinal peptide receptor 1)
- PRF1 (perforin 1)
- LOXL3 (lysyl oxidase like 3)
- POLM (DNA polymerase mu)
- LINC00597 (long independently transcribed non-coding RNA 597)
- ZNF205 (zinc finger protein 205)
- ZNF37BP (zinc finger protein 37B, pseudogene)

Gene set: timolol-5645
